Organism: Homo sapiens
Source: Harmonizome dataset Tahoe Therapeutics Tahoe 100M Perturbation Atlas
Set type: drug perturbation
Association: gene-drug perturbation associations by differential expression of gene following drug perturbation
Measurement: gene expression by RNA-seq

Increased expression (100):
- MT2A (metallothionein 2A)
- HSP90AA1 (heat shock protein 90 alpha family class A member 1)
- FTL (ferritin light chain)
- HSP90AB1 (heat shock protein 90 alpha family class B member 1)
- HSPA5 (heat shock protein family A (Hsp70) member 5)
- HSP90B1 (heat shock protein 90 beta family member 1)
- ERO1A (endoplasmic reticulum oxidoreductase 1 alpha)
- RPL23 (ribosomal protein L23)
- PLOD2 (procollagen-lysine,2-oxoglutarate 5-dioxygenase 2)
- GRAMD1B (GRAM domain containing 1B)
- NPM1 (nucleophosmin 1)
- PTMA (prothymosin alpha)
- HNRNPU (heterogeneous nuclear ribonucleoprotein U)
- RPL19 (ribosomal protein L19)
- AKAP12 (A-kinase anchoring protein 12)
- ITGB1 (integrin subunit beta 1)
- RPS12 (ribosomal protein S12)
- SLC2A3 (solute carrier family 2 member 3)
- TPM3 (tropomyosin 3)
- PFDN2 (prefoldin subunit 2)
- ERRFI1 (ERBB receptor feedback inhibitor 1)
- TMSB10 (thymosin beta 10)
- RPL36 (ribosomal protein L36)
- TFG (trafficking from ER to golgi regulator)
- ZNF292 (zinc finger protein 292)
- RPL37A (ribosomal protein L37a)
- PDIA6 (protein disulfide isomerase family A member 6)
- KIF5B (kinesin family member 5B)
- RPLP1 (ribosomal protein lateral stalk subunit P1)
- TOP2A (DNA topoisomerase II alpha)
- CALM2 (calmodulin 2)
- FGB (fibrinogen beta chain)
- PDIA3 (protein disulfide isomerase family A member 3)
- CANX (calnexin)
- YBX1 (Y-box binding protein 1)
- DYNC1H1 (dynein cytoplasmic 1 heavy chain 1)
- CYRIB (CYFIP related Rac1 interactor B)
- NAMPT (nicotinamide phosphoribosyltransferase)
- RPS27A (ribosomal protein S27a)
- RPL7 (ribosomal protein L7)
- YWHAZ (tyrosine 3-monooxygenase/tryptophan 5-monooxygenase activation protein zeta)
- ASPH (aspartate beta-hydroxylase)
- HSPD1 (heat shock protein family D (Hsp60) member 1)
- RPS19 (ribosomal protein S19)
- FXR1 (FMR1 autosomal homolog 1)
- EIF1 (eukaryotic translation initiation factor 1)
- BHLHE40 (basic helix-loop-helix family member e40)
- ZFAND3 (zinc finger AN1-type containing 3)
- NCEH1 (neutral cholesterol ester hydrolase 1)
- CALR (calreticulin)
- RPS2 (ribosomal protein S2)
- RPS3 (ribosomal protein S3)
- EIF3H (eukaryotic translation initiation factor 3 subunit H)
- USP3 (ubiquitin specific peptidase 3)
- APP (amyloid beta precursor protein)
- CHN1 (chimerin 1)
- NQO1 (NAD(P)H quinone dehydrogenase 1)
- SPTBN1 (spectrin beta, non-erythrocytic 1)
- YBX3 (Y-box binding protein 3)
- NUP58 (nucleoporin 58)
- SEMA3C (semaphorin 3C)
- ELL2 (elongation factor for RNA polymerase II 2)
- TFPI2 (tissue factor pathway inhibitor 2)
- RPS7 (ribosomal protein S7)
- MACF1 (microtubule actin crosslinking factor 1)
- RPS27 (ribosomal protein S27)
- MAP4K5 (mitogen-activated protein kinase kinase kinase kinase 5)
- YWHAE (tyrosine 3-monooxygenase/tryptophan 5-monooxygenase activation protein epsilon)
- PPP3CA (protein phosphatase 3 catalytic subunit alpha)
- NAP1L1 (nucleosome assembly protein 1 like 1)
- SERF2 (small EDRK-rich factor 2)
- CAVIN1 (caveolae associated protein 1)
- RPL26 (ribosomal protein L26)
- RTN4 (reticulon 4)
- RNF145 (ring finger protein 145)
- RRM2 (ribonucleotide reductase regulatory subunit M2)
- RPS4Y1 (ribosomal protein S4 Y-linked 1)
- MTMR3 (myotubularin related protein 3)
- SET (SET nuclear proto-oncogene)
- HNRNPA2B1 (heterogeneous nuclear ribonucleoprotein A2/B1)
- HMGB2 (high mobility group box 2)
- KMT2E (lysine methyltransferase 2E (inactive))
- SSB (small RNA binding exonuclease protection factor La)
- SLC38A1 (solute carrier family 38 member 1)
- ANXA2 (annexin A2)
- S100A6 (S100 calcium binding protein A6)
- ATP5F1E (ATP synthase F1 subunit epsilon)
- EPB41L2 (erythrocyte membrane protein band 4.1 like 2)
- RPS25 (ribosomal protein S25)
- ENO1 (enolase 1)
- ADAM9 (ADAM metallopeptidase domain 9)
- HSPA8 (heat shock protein family A (Hsp70) member 8)
- HNRNPDL (heterogeneous nuclear ribonucleoprotein D like)
- OSBPL9 (oxysterol binding protein like 9)
- SPOPL (speckle type BTB/POZ protein like)
- CRIM1 (cysteine rich transmembrane BMP regulator 1)
- RPS29 (ribosomal protein S29)
- RPL5 (ribosomal protein L5)
- EEF1G (eukaryotic translation elongation factor 1 gamma)
- ANXA5 (annexin A5)

Decreased expression (100):
GAPDH, IGF2, BASP1, SLC38A2, EGR1, ACTG1, GBE1, PABPC1, VPS13B, RAB7A, CYP1B1, ROBO2, PDE4D, ANKRD12, USP34, LOC102724023, TBC1D8, ARIH1, STC1, BICC1, NDRG1, TM4SF1, PITPNC1, INO80, CITED2,
ASH1L, DOCK5, EIF4G3, HMGA1, ERBIN, HLA-B, BRD2, HDAC9, EXOC6B, ZBTB20, MTHFD1L, ANKHD1, IER3, UTRN, NIPBL, SRGAP1, NRG1, TBC1D5, HERC4, TXNRD1, PHLDB2, SPIDR, NF1, MAPK8, CDK12,
TTC28, NNMT, VDAC1, SEC31A, DSCAM, MORF4L2, GLIS3, RB1CC1, KYNU, VIM, IGFBP4, RPTOR, SON, FUS, MAP1LC3B, UBASH3B, GLG1, SLC35F3, MCL1, BIRC6, ATP5F1B, ATM, SVIL, TMEM131, FNIP1,
SCFD1, BPTF, FBXL20, NSUN6, CNOT1, ARHGEF28, LRPPRC, LAMA5, RBBP6, FOSB, NSMCE2, PNRC1, DOCK4, MAP3K5, POTEF, EPG5, NTN4, SPDYA, EXT1, NLK, ALCAM, PSEN1, CCDC91, CALM1, ABL2

Gene list: Loperamide (hydrochloride)_NCI-H2030
Loperamide (hydrochloride) perturbation in NCI-H2030 cell line (Tahoe Therapeutics)
